Organism: Homo sapiens
Source: Enrichr library LINCS L1000 Chem Pert Consensus Sigs
Set type: genes differentially expressed after treatment with a drug or compound
Resource: https://maayanlab.cloud/sigcom-lincs/#/Download

Up-regulated or higher (247):
HMGB3, AKR1C3, ADD3, HSPA1A, GNAS, CP, PRKCD, VWA5A, STK39, TMEM135, CEP57, WFDC2, DCTN3, PBXIP1, ANXA1, PEX3, SGCE, SPP1, ELK3, PDE6D, CAPZB, ATP2B4, NIPSNAP1, ATP6V1A, TBL1XR1,
ATP9A, PRKCQ, DEFB1, FAM117A, LASP1, ALDOC, SC5D, SEMA3A, TSPAN13, NME7, PRKACB, PLA2G15, TUBA1A, CMTM6, SPTSSA, PFKFB3, PAMR1, OLFML3, CPD, TFPI, NLRP2, STK17A, LTA4H, DUSP5, DNMT3B,
FAM114A1, CDC20, ST6GAL1, CTSB, CRABP2, ADGRG2, PTTG1, LPAR1, YPEL5, PLAAT4, ASPH, PXDN, SSBP2, ARHGAP29, IMPA2, ZDHHC6, MAGED1, CARHSP1, MYH10, STOM, UXS1, SERPINB9, ID3, EIF5A, AKR1B10,
TGFBR2, DSTN, IDH1, RAB5IF, CCNG2, ITM2C, SST, ELF3, RTN3, CDA, FNBP1L, PRSS3, ITGA6, AKAP12, PLAT, NDRG3, WWTR1, BMP4, CETN2, ATP5F1C, CDH1, MLF1, TUBB2A, CORO1A, MALL,
PHLDA1, VCL, PRKCB, CLDN10, UCHL1, LIPA, UGP2, PLAAT3, SOX11, GOLM1, GABRE, MCUB, STXBP1, CDR2L, PGD, SLC1A1, ANO10, AP2B1, FOXO4, BASP1, PDGFRA, MPZL1, ASRGL1, GLRX, DGKA,
CITED2, QSOX1, WASF1, CDC123, PEG10, UCP2, FOXF1, CEACAM5, PIN1, DHRS2, FBLN5, TM4SF1, ACOT7, SNAP23, RAD9A, LMAN2L, APLP2, S100A11, PRKAR2B, IFT52, DNAJC12, PRRG1, GPX3, GM2A, EPB41L2,
IER2, KRT19, IFT27, HGF, BSCL2, BLVRB, PRKCA, S100P, ADAM10, NUP85, TCF7L2, IER3, USP6NL, RAB13, FAM171A1, CDK6, STK32B, ARID4B, CNN3, BLVRA, MYOF, BAD, GULP1, RGS13, TTC9,
GPD1L, CALR, VAMP8, RAB31, CLINT1, KANK2, FUCA1, TXNDC9, JAK1, MMD, GNAI2, EIF4A3, PTCH1, G6PD, GALNT10, LYPD1, ST3GAL5, VAT1, TUBB, LCN2, TIPARP, PLS1, TNFRSF21, TMEM100, IDI1,
PLAC8, GDE1, UBE2S, RND1, UBE2L6, RPS6KA1, MBOAT2, SCNN1A, NHERF1, PLEKHB2, SCPEP1, TFPI2, RPN2, DLD, FGFR1, PAPSS1, MGST3, SLC2A3, NQO1, GPRC5A, SMARCA1, SPA17, MOSPD1, ACO1, PCYOX1L,
GLIPR1, EZR, CAV2, CTSC, ZNF185, MAP1LC3B, CEACAM6, TPST1, JPT1, ARL3, SH3BGRL3, PCCA, F3, ORMDL2, SERPINB1, TOX3, LGALS1, PIK3C2B, CTSA, TSPAN7, ARHGAP12, SORL1

Down-regulated or lower (247):
ABCA5, ACYP2, ADI1, AK4, AKAP1, AKAP8, ALDH5A1, ALG13, AMPD1, AP1S2, APOBEC3B, APOLD1, AQP1, AQP9, ARPP19, ASPN, ASPSCR1, ATF1, ATF5, ATP8B1, AUTS2, AVEN, BGN, BHLHE41, BID,
CAD, CADM1, CALML5, CAMKK2, CAPN3, CCDC59, CCL5, CCL8, CCN3, CCND1, CCR1, CD163, CD58, CD86, CD93, CDK2AP1, CDK5R1, CEBPG, CHI3L1, CLEC2B, CLEC7A, CLIC2, CLK4, COL15A1, COL6A2,
COL9A2, COQ8A, COXFA4L2, CPE, CRYAB, CST3, CTPS1, CTSS, CXCL10, CXCL11, CXCL9, CYTIP, DDX11, DDX60, DENND2D, DENND4B, DIP2A, DKC1, DMD, DSC1, DST, DUS1L, DUT, DYNC1I1, ELF4,
ENO3, ENTPD1, EREG, FBXW4, FGFR3, FGR, FKBP11, GATA3, GATAD1, GBE1, GBP1, GCFC2, GGH, GOLGA8A, GOLGA8H, GOLT1B, GPNMB, GPR183, GSAP, GSDME, GSTO1, GTPBP8, GZMB, HERC5, HERC6,
HLA-DRB1, HOXA10, IFI44L, IFIH1, IFIT1, IFIT3, IFRD2, IMPA1, ING3, IRAK1, IVNS1ABP, JAG2, KAT2A, KCNMB1, KCNN2, KEAP1, KIF14, KLF11, KLK11, KRT14, KRT17, KRT23, KRT5, LAMP3, LANCL2,
LDB3, LILRB4, LTF, MAFB, MAGEA12, MAGEA3, MAGEA6, MAPK13, MCCC2, MEF2C, MFAP5, MICALL1, MS4A4A, MT1M, MX1, MYBPC1, NCF2, NELL2, NKX3-1, NOL3, NRN1, NSMAF, NTRK2, NUAK1, OAS2,
OAS3, OASL, OBSL1, PAN2, PARP12, PARVB, PDE4A, PDE4DIP, PDGFA, PER2, PHIP, PIGB, PILRB, PIP, PLA2G4C, PLBD1, PLXNB1, PLXNC1, PMP22, POSTN, PPFIBP2, PPP1R13B, PRR11, PTPRN2, PTRH2,
PWP1, QDPR, QTRT1, RCN1, RELB, RNASE6, RORA, RRAGD, RRS1, RSAD2, RTP4, RXYLT1, SCO2, SCYL3, SENP6, SERPINF1, SETD6, SLAMF7, SLC15A3, SLC19A1, SLC27A2, SLC27A3, SLC39A14, SLC5A6, SLC7A1,
SMYD2, SNAI2, SNX10, SORBS2, SPATA20, SPR, SPRY2, SSX1, STK38L, SUMO3, SUV39H1, TAP2, TGFBR3, TLK2, TLR1, TLR2, TMED3, TMEM45A, TNFAIP6, TNFRSF17, TNFRSF1B, TNFSF13, TNNC1, TNNI2, TP63,
TRAF1, TRIM29, TWIST1, TYMP, UBA2, UFC1, UNG, USP18, VCPKMT, WDR6, XAF1, YWHAE, ZBED1, ZBTB38, ZNF136, ZNF140, ZNF160, ZNF512B, ZNF593, ZNF652, ZNF692, ZNF721

Set: Droxinostat
